Organism: Homo sapiens
Source: Harmonizome dataset LINCS L1000 CMAP CRISPR Knockout Consensus Signatures
Set type: gene perturbation
Association: gene-gene associations by differential expression of gene A following perturbation of gene B
Measurement: gene expression by L1000 assay

Increased expression (250):
GPX3, FABP4, GPRC5A, ADH1B, H2BC5, TMEM243, S100A8, KRT7, HSPA1A, AREG, KANK1, GAPDH, EGR1, SRPX, CLTB, MFAP5, LGALS13, GNAS, PERP, PLK1, DKK1, GEM, C3, CARMIL1, DAAM1,
SERPINB2, RND3, DEFB1, HTRA1, ANXA3, BST2, TNS3, TACSTD2, CYBA, THBS2, MIR22HG, GALNT3, PLAAT3, H2AC6, KRT23, NT5E, RPS27L, SORL1, BAX, CRYAB, KRT15, MYOF, S100A10, KRT14, CFD,
AMOTL2, CCNA2, CASP2, S100A9, LCP1, CDH1, L1CAM, LY96, PROM1, MT1X, RAB29, SLC6A14, ADIPOQ, LOC105375355, ARPC1B, AKAP12, FEZ1, TFPI, UCP2, RALA, CRISPLD2, S100A12, LSM5, ADIRF, IGF2BP3,
TIMP3, P2RX5, ADAM10, CDV3, RUNX1, TMEM176B, KCNJ15, TCN1, LXN, HSD17B2, TGFB3, COL14A1, CD36, SERPINA3, NR3C1, RCAN1, GADD45A, C7, PTGER4, ZNF706, NHERF1, ATP6V0E1, IGFBP4, SYNGR3, WWC1,
PLIN1, TSPAN13, LIPG, CTSH, SCGB2A2, TMEM70, PXDC1, SLC38A1, ARPC5L, DHRS2, PTER, AK4, FTH1, GGA2, ELF1, STK17A, TAGLN, DCN, SLC19A2, SLC30A1, CXCL13, AMDHD2, GPR137B, LAMB1, CTSD,
SLC43A3, FOXD1, SLC5A6, PCOLCE2, G0S2, MBL2, PSCA, MBD2, MICB, SLC1A1, PODXL, MAGEA12, CEL, STK10, RAB11FIP1, IFI16, CSTA, CYP4B1, RBM47, CRK, PRSS8, LINC00623, KRT19, PIEZO2, HMOX1,
CLEC2B, LSM1, CDK9, ATF3, POLR2D, SINHCAF, GALNT6, SH3YL1, KRT8, TIMM9, TNFRSF12A, DSP, MX2, TPM4, COX17, SYT17, SEC14L1, RGS10, COTL1, CXCL14, EIF2S3, METRN, KLK10, H2BC12, CLEC3B,
IL6ST, BHMT, PTGIS, IRF8, DUSP5, CORO1A, GLDC, UGCG, CLIC3, RPL36, HBB, DUSP11, TGFA, OSBPL3, PTGES, H1-2, ADGRG6, ATP6V0B, RAD23A, JMJD6, HSPB1, BLNK, CD53, NNMT, SNAPC1,
SCPEP1, SLC39A14, LMO2, GNG11, ACKR3, CAPG, CAMK2N1, FOLR1, PURA, CCL19, LYPLA1, TPD52L2, VAMP8, FAM107A, ALDOB, ANXA6, MGLL, ALDH8A1, ABCA8, SLC25A32, IER5, EZR, FERMT2, RHBDF2, C1QB,
RAB8B, MT1H, MGAT2, FSTL3, RPP38, ARHGEF10, PNMA1, PPM1D, ELK3, DIO1, ITGB4, U2AF1, CDR2, LY86, RNF6, AQP3, ANXA4, RIDA, DMTF1, TUFT1, ALOX5AP, GRB2, ELOB, MYO1C, ITGB2

Decreased expression (250):
SSBP2, NTS, WDR7, COL1A2, OXA1L, SIRT3, TMSB15A, ABCC4, COL4A5, KCNJ2, ACAT2, DLK1, PTPRD, TBX3, CHKB, DNAJC12, EPHA4, PAK1, MAOA, PSD3, CPB1, SRC, TGFBI, PRUNE2, PPP3CA,
WNT5A, IKBKE, ACP3, ATP1A2, TUBB2A, LGR5, GRB7, LEF1, RPS4Y1, COCH, NDP, PON2, RPS6KC1, AGR2, SERPINI1, MAP7, AGTR1, ATP8B1, FBN2, ATXN1, SNAP25, IRS2, GALNT7, UNC13B, CS,
COLEC12, INPP5A, CHN1, SCG5, DEGS1, RANBP1, TWIST1, SLC6A8, SLC4A4, ZDHHC6, SLC44A4, PCSK1, ACTA1, ATP5F1B, RCBTB2, ZNF721, CEP15, NELL2, NSF, COL3A1, UGP2, COL9A2, CACNA1D, BASP1, MMP7,
SLC12A2, EPHB2, SKIC8, PRKACB, RYR1, RALB, DMXL2, CHRM3, PCP4, MAGED1, COG5, CDKN2C, CYP1B1, MIA3, PRR16, ITM2A, BPHL, CLDN10, CD40, ALDH1A2, ATP8A1, NR3C2, CHST1, CKAP4, TNNC2,
TRIM68, NDRG3, RERE, NMU, IARS2, DHCR7, CSE1L, SELENOP, ATP2A2, RRAGA, CDC45, GUCY1B1, PIN1, NUDT11, PMEPA1, MYBPC2, SOD2, FGF13, LRIG1, PDE4D, TLE4, PLAGL1, HSPA8, H1-0, RNF167,
KLK2, CADPS2, CST3, CXCL5, MLEC, TTN, MPPED2, ACACA, CYTL1, RNF41, ZNF160, UQCRC2, PRR11, GUSBP3, PPP3CB, TRAF5, SETMAR, CRYM, NTRK2, CPE, PKM, ELOVL5, NVL, ENDOD1, CHI3L1,
CLNS1A, LARS1, NPY, ADCY1, PLA2G7, CSTF2T, EFHC2, TNFAIP2, HMGCS1, ZBTB18, MPP1, NAP1L2, RAB5B, PGAP3, SSPN, RRM1, SELENBP1, PLEKHA5, FANCL, TCEAL9, MYL1, ECI2, SALL2, HYOU1, SLC7A8,
STEAP1, DHCR24, FOCAD, POLR2I, ANO10, FTO, PAEP, QKI, AMACR, FECH, LOXL1, F13A1, MME, KLK3, NEFM, ARPP21, LDB3, SKIC3, CARTPT, ESYT1, MYL11, GJA1, AQP9, TRIB3, DCLK1,
UQCRC1, SUOX, CA11, TARP, KIF20A, A2M, EIF1AY, AKR1C3, ZNF302, BIN1, FBXW12, HAUS2, ANKS1B, MYOT, FGL2, WT1, PPP2R3A, MRTFB, NUMA1, PCCA, GSTA4, COQ8A, SUSD4, ANP32A, MAP3K5,
FOLH1B, WNT5B, PIGR, RELB, RAPSN, ADCY2, GLRB, ALDH1A1, ADGRL3, RAMP1, MAF, CCNB1, CYP39A1, PDZRN3, DCAF8, TAL1, MMP12, GSTT1, PAFAH1B1, PDZK1IP1, PTP4A3, ADRA2A, TM6SF1, LPAR1, ABCF1

Gene list: IFNA7
interferon, alpha 7.  (NCBI Entrez Gene Database, 3444)
Link: https://ncbi.nlm.nih.gov/gene/3444
